Gene set: PIK3C3
Species: Homo sapiens
Database: Harmonizome dataset LINCS L1000 CMAP CRISPR Knockout Consensus Signatures
Description: phosphatidylinositol 3-kinase, catalytic subunit type 3.  (NCBI Entrez Gene Database, 5289)
Link: https://ncbi.nlm.nih.gov/gene/5289
Set type: gene perturbation
Association: gene-gene associations by differential expression of gene A following perturbation of gene B
Measurement: gene expression by L1000 assay

Increased expression (249):
ALDH1A3, COL5A1, S100A9, MAFB, PI3, COL6A1, CEACAM6, SEMA3C, CHST15, VPS28, ANXA3, F2R, COL5A2, LTBP2, MTA1, NUDT11, GOLGA8A, CAMK2N1, NELL2, IGFBP5, MRTFB, S100A8, VWA8, CSRP3, COLEC12,
PBX1, LOX, TMSB15A, TNS3, DNAJC15, CDA, SLPI, CEL, ZMIZ1, F2RL1, CAV1, MMD, COL6A3, ERAP2, FBXO21, COL6A2, SLC25A46, ENO2, SELENOP, BASP1, KIF20A, SUCLA2, ST6GAL1, C1R, MMP11,
SREBF1, CLEC11A, CD14, CALD1, LOXL2, LOXL1, XAF1, SLC1A3, TCAF1, SULF1, LCN2, TNFSF10, N4BP2L2, SLC16A5, COG7, EFEMP1, IFRD2, PTCH1, PALLD, BST2, FBN1, GAS1, TBC1D16, NXN, S100A7,
DCHS1, SLC35E2B, WNT5A, MLXIP, KLK10, ALDH3A2, CD163, WSB1, TIMP3, RESF1, CRIP2, LAMB1, TFAP2C, NREP, C5AR1, SLC7A1, IRS1, PCMTD2, PCOLCE, GOLM1, GUSBP3, BNIP3L, LUC7L3, FERMT2, FCGR3B,
CP, CSGALNACT1, DDHD2, VOPP1, EHBP1, SH3BP4, SHTN1, IFITM1, ZKSCAN1, ITFG1, MAGEA3, MYH10, CTSB, MMP12, COL7A1, PGGHG, VCAN, SPATS2, PSIP1, HLTF, GABBR1, S100A12, LYPD1, BCAS3, MMP9,
SLC2A5, AUTS2, FPR1, SLC39A14, RNF130, RIN2, EGFR, CXCL1, TCF4, TSEN2, SULT1A1, PLOD2, GFPT2, PCYOX1L, ADORA2B, DCP2, IFITM2, ATXN1, TNFAIP2, MUC16, SLC25A14, TTC3, VPS51, COL4A2, BGN,
PLXNB2, ATP11B, BCL11B, CXCL3, GJA1, TNC, PLTP, LCP2, ZFPM2, SRSF6, PLBD1, DHRS3, AKAP11, SEPTIN6, PARP4, CEP68, CCL18, LAMA4, DMXL2, FCGR2A, KLF9, CAV2, LEF1, GLG1, CADM1,
NBEA, DDX11, EPHB2, COL4A1, CALU, PXDN, ACKR3, MAT2B, MEIS1, EMILIN1, ZMYM2, AEBP1, PPP3CB, IL10RB, SCNN1A, IQGAP2, CDH11, ANXA6, DCAF10, KIF1B, ABHD11, COL18A1, CHD3, NCAPD2, HSD17B8,
NAMPT, HSD17B4, HK3, TADA2A, PYGL, SCAMP1, MICU2, MDFIC, ZCCHC14, TMEM106B, LAMC1, WWC3, NID2, MPHOSPH8, MSL1, ANKRD10, VSIG4, MS4A6A, EPB41L4B, ALDH1A2, VPS13B, PDGFC, C7, ABCC3, TRIM16,
RBL2, PLXNA3, NIPSNAP2, TENM4, CFI, OGT, ATG3, TBC1D9B, GALNT7, DMTF1, TNFAIP8, CSAD, TIA1, CELSR2, SCD5, FUCA1, PTGIS, DCBLD2, SLCO2B1, COL11A1, CHD9, EIF4G1, TKTL1, ARHGEF12

Decreased expression (250):
PPP1R3C, MAP7, CRYAB, LGALS1, SPINK1, AQP1, CDC20, TSPYL5, CA2, RGS5, PDZK1, CXCL14, ADIRF, CYB5A, LSM5, PLA1A, NTRK2, ABCB1, LGALS13, PTN, RET, HSPB8, FRZB, FABP7, A2M,
DLK1, CPB1, SYNM, AGT, TIMP1, AZGP1, PRUNE2, HMGCS1, SWAP70, NRIP3, SUPV3L1, UGT2A3, ARMCX1, HLA-DQA1, HEY1, HSPA1A, DHDDS, CALCA, CYP4B1, TUBB2A, CD36, F3, RAPGEF5, GABRP, FABP4,
ANK2, ELOVL1, RTN1, PLA2G4C, PELI1, GNG11, SLC39A8, DCLK1, MSMB, TMEM255A, DNAJB4, PPP1R16B, KRT14, AGTR1, PCOLCE2, LTF, MMP7, DNAJB1, GAL, BEX1, CD1E, GDF15, RAP2A, CACNA2D2, EPB41L3,
LRP2, SEMA6A, RASGRP3, BHLHE41, ARNT2, RFTN1, FGF13, GAREM1, SST, CKS2, HSPA2, NIBAN1, SCRG1, QSOX1, CCN3, MRPL13, MIA, NANS, KCNJ16, ATP1A2, TAC1, ENPEP, PPIF, PDZK1IP1, ABCA8,
CALCRL, TGFBR3, PCP4, RCAN2, SPINK4, CLEC3B, MBL2, MFAP3L, IER5, FGF1, PON3, SSPN, CHAC1, ELF5, NEFM, MAP3K7CL, IFI27, RNF128, CTSE, FOLR1, ACTA1, MARCHF3, FMOD, APOLD1, ENPP2,
ADH1B, POLR2I, CALML3, USP6NL, UROD, COL14A1, ACAT2, IDI1, SRC, E2F2, TPPP3, CLU, HSPA6, HMOX1, PDGFD, LOC283683, TFF3, AHSP, MUC2, GAS2, TMEM14B, PCSK1, SLC17A3, CDH1, NUDT9,
KIF1A, FKBP4, BTG2, BEX4, CR2, PTPRE, DACH1, DUSP11, PID1, ORC1, GATM, SALL1, NPY1R, DNAJC12, PEG10, SNAP25, AHSA1, CX3CR1, IL17RB, ETS1, TCEAL9, TTYH1, ALDH8A1, MSMO1, SF3B5,
DEPP1, MT3, NOP10, CPA3, ELAPOR1, CD1B, NFASC, BMP2, ALDH1A1, SOX9, IGSF1, EHD3, KRAS, RPS4Y1, HLA-A, HMGN3, PELO, WBP11, HSPA5, MEOX2, CD52, CXCL12, PYCARD, BCAS1, TARP,
CLCN4, PTGDS, SPAG16, CAVIN3, DNAJB6, EDNRB, GCLM, CD63, SLC7A5, S100A4, CRABP1, RERGL, CCND2, POLE3, PEA15, TUBB2B, SEMA5A, PSMB8, HOXD1, UGT2B4, CHMP4A, CYB5R2, RPA3, RNF19B, LDB3,
PPARG, STX4, DHRS7B, KLF2, TFPI2, SNCG, FHL1, DDIT3, MTF2, EN1, MYH2, SOX10, CNN3, INPP5A, NKG7, SNRNP25, UBR7, PPIB, RPS17, BHMT2, KRT5, TFF1, XK, PPP1R15A, ACSBG1
